Organism: Homo sapiens
Source: Enrichr library LINCS L1000 Chem Pert
Set type: genes differentially expressed after treatment with a drug or compound
Resource: https://clue.io/

Up-regulated or higher (42):
MAPKBP1, NALF2, ATXN2L, CYP1A2, WNT7A, GFAP, CCNC, CHML, DRD1, CAPN9, AVIL, EI24, ASF1B, ADH5, ACOX1, ASB6, IDUA, CAPN1, BEX4, CAPN10, PPP1R7, BIRC5, DPT, CLEC4A, APOOL,
XIST, CDC14A, DYNC1LI2, GART, SNCA, HBS1L, MSX1, CAPRIN1, APOE, WSB2, ADCY2, EBP, ARFGEF1, NRSN2, NRTN, DYRK2, PKLR

Down-regulated or lower (22):
- AOAH (acyloxyacyl hydrolase)
- AURKA (aurora kinase A)
- BATF (basic leucine zipper ATF-like transcription factor)
- BZW1 (basic leucine zipper and W2 domains 1)
- C2 (complement C2)
- CHMP1B (charged multivesicular body protein 1B)
- DDIT4 (DNA damage inducible transcript 4)
- DHRS9 (dehydrogenase/reductase 9)
- DSG2 (desmoglein 2)
- EED (embryonic ectoderm development)
- EIF4E2 (eukaryotic translation initiation factor 4E family member 2)
- FKBP4 (FKBP prolyl isomerase 4)
- FOXO1 (forkhead box O1)
- GFPT2 (glutamine--fructose-6-phosphate transaminase 2)
- GPR153 (G protein-coupled receptor 153)
- IFNA2 (interferon alpha 2)
- IL16 (interleukin 16)
- ITCH (itchy E3 ubiquitin protein ligase)
- MRPL19 (mitochondrial ribosomal protein L19)
- NPR2 (natriuretic peptide receptor 2)
- SH3BP5 (SH3 domain binding protein 5)
- TIMM9 (translocase of inner mitochondrial membrane 9)

Gene list: CPC014 HT29 6H-r3904-10.0
